CRCGN015_MCF10A_48H:N06
Homo sapiens, Harmonizome dataset Carcinogenome Chemical Perturbation Carcinogenicity Signatures

naphthalene 11.03 um perturbation at 48 h in MCF10A (Carcinogenome)

Set type: small molecule perturbation
Association: gene-small molecule perturbation associations by differential expression of gene following small molecule perturbation
Measurement: gene expression by L1000 assay

Increased expression (5):
- PNKP (polynucleotide kinase 3'-phosphatase)
- GRWD1 (glutamate rich WD repeat containing 1)
- WIF1 (Wnt inhibitory factor 1)
- CASP2 (caspase 2)
- PPA2 (inorganic pyrophosphatase 2)

Decreased expression (8):
S100A8 CDC25B NCK1 MT2A PUF60 PLK2 THEM6 SLC52A2
